# GAS6

Organism: Homo sapiens
Source: Harmonizome dataset CM4AI KOLF21J CRISPRi Gene Perturbation Atlas
Set type: gene perturbation
Association: gene-gene perturbation associations by differential expression of gene A following perturbation of gene B
Measurement: gene expression by RNA-seq

growth arrest-specific 6. This gene encodes a gamma-carboxyglutamic acid (Gla)-containing protein thought to be involved in the stimulation of cell proliferation. This gene is frequently overexpressed in many cancers and has been implicated as an adverse prognostic marker. Elevated protein levels are additionally associated with a variety of disease states, including venous thromboembolic disease, systemic lupus erythematosus, chronic renal failure, and preeclampsia. [provided by RefSeq, Aug 2014] (NCBI Entrez Gene Database, 2621)

Increased expression (253):
FGF21, GPR151, HES5, SERPINE1, OSGIN1, TOMM20L, PCDHGB3, MYBPC1, OSR2, SKOR2, KCNJ1, FOLR2, FOXA1, FOXA2, SLC6A4, CARD16, USP26, CHRNG, GPR55, SLC26A7, BTN1A1, CD1C, PLIN1, CABP4, NANOS3,
GRIA2, PBOV1, ADH7, AVP, MPL, SLC39A12, ITIH5, ITIH3, KCNU1, HES2, GPAT2, NWD2, CYP4A22, MISP, ACVRL1, MYOM2, CA6, TRIM77, UBE2U, CXCL2, CXCL1, TRPV2, ADAMTSL5, CACNG1, ACTL7A,
SLC28A3, PMCH, CEMP1, CIROZ, ERVW-1, OTOF, ZNF728, LTB4R2, GPR35, ACER1, SMLR1, IQCF3, ACSL5, TTR, WNT16, CPHXL2, MATCAP2, SPMIP9, CIMIP4, MDFIC2, SPAAR, H2AC19, IQCN, CFAP276, UBE2L5,
PPDPFL, VXN, AJM1, DOK2, FCMR, IFIT2, PTPRH, TMEM276-ZFTRAF1, ATP13A4, CD300E, OVGP1, COL19A1, FOXL1, HRH1, CD7, INHBC, C5orf52, TUBA3E, ZNF443, FAM107A, PNPLA1, BLNK, TLR1, IL6, ZIC4,
TMEM235, OLAH, KCNG4, NXPE2, SPOCK2, EMCN, KLF1, KCNF1, CASS4, KRT13, CMTM5, HTN1, DRD3, DMTN, FZD1, WNT7B, LRRK2, FAM25A, NUTM2F, EGR2, PSORS1C1, SLITRK6, IGF2, SPATA9, NIPAL4,
DYTN, SLC25A52, RNASE10, CDHR4, DGCR6, KLHL6, TESPA1, POF1B, PRM1, DYDC1, EDN1, CSF2RB, HMGCS2, CCL27, SLC52A1, ITGBL1, LAIR1, SULT2A1, TRADD, BSPH1, GLT6D1, OR13G1, SLC17A3, FOXG1, ADAM2,
LY6G6D, HPGDS, CHRDL2, ZC3H11B, GOLGA8N, LRRC24, ITGAL, MNX1, ISLR2, ANXA2R, NR2F2, CHST5, BTBD19, PCDHGA11, ANGPTL3, CLEC1A, ZBED6, IDI2, NOBOX, NELL1, GPT, SULT1C3, RERGL, CDH17, BPIFC,
TGM3, BCL2L15, SH2D1B, GSTA1, TPPP3, CSF1R, THEM5, THSD7B, SNX24, PFDN1, RBM28, SCRG1, CPO, COQ10A, CLDND2, NPIPB5, MPG, E2F2, ZNF789, OR2B6, TLDC2, TMEM218, DAZAP2, AGBL4, VCP,
AP5B1, RHCG, SVIP, KIF12, SHISA5, TAS1R1, INO80C, CIITA, GJA4, MED8, EXOSC7, ESCO1, MYCL, IGFLR1, SRP19, MYO1D, GNA14, AIFM3, RPTOR, CPD, INAFM1, NPIPB4, VKORC1, TRMT10B, CCDC150,
TCL1B, TMEM109, LMO7, LOC122539214, RNPS1, BRF1, ABCG1, MEX3B, PARVA, MAPK10, TIMM10B, ANAPC15, CHCHD3, TMEM263, POLR2M, MBD5, BCL2L14, SLC4A4, SLC30A3, RPUSD2, RAB31, USP20, NDUFA13, TUT7, SAMHD1,
ADRM1, TINF2, LIN52

Decreased expression (126):
THSD1, WNT3A, SLC5A5, FAM3D, SOX21, ONECUT3, MBOAT4, CAPN14, C1orf87, IGFBP7, TRIM68, MTTP, IL10RA, PCDHGA12, FXYD2, PTGER4, GUCY2D, MMRN2, LKAAEAR1, ASB12, TMC3, TMEM88, CLCNKB, NXPE1, SMOC1,
BRDT, C5, CYP2C8, VN1R1, STAT4, GPAT3, ARSL, MINAR2, EXD1, PABIR3, SMIM43, RAMACL, AMH, MYH15, PRRT4, PTPN20, RBM20, IRF2-DT, FUT4, ZNF517, MZT1, AURKB, IKZF1, SH3BGRL, FAM43A,
ZBTB34, ROCK2, KLF6, BAIAP2L2, PGD, CLCN2, CNPY4, HINFP, HAPLN4, RFX7, EPB41L2, EIF2S3, RPP30, ITGA6, GTF2IRD1, MRM1, PKHD1L1, LYSMD3, PIEZO2, RTF1, EPB41L3, WDR62, TMEM175, IL6R, PRKD3,
CA13, FBXW12, AHNAK2, KANK4, TNNI3K, TMEM184B, FMO4, NFYC, MTFR1L, NPHS1, LCLAT1, TMEM35B, MINDY2, CHST12, CTSK, RASA1, CACNA1D, FLT4, CSNK1A1, LRRFIP2, CLDN23, NPNT, XRCC5, SLC8A1, MGST1,
UBXN7, INTS4, SMCR8, DPH2, ITGAV, CCDC28A, R3HDM1, RNF6, ACOT11, NDN, DBNDD1, IRF9, SYCP3, CAPRIN2, SYNPO, CMPK1, AMT, ADAMTS14, PIBF1, PSMD6, NUDT7, NRG3, KLC3, MCCC2, HGS,
EPS15
